# NNAT

Organism: Homo sapiens
Source: CM4AI KOLF21J CRISPRi Gene Perturbation Atlas, Harmonizome

Up-regulated genes (217):
ADORA3 AGBL1 AGBL3 AKAP17A AKR7L ALPK2 ANGPT1 ANKK1 ANTXR1 APOH ASAH2 ASB10 ATP13A3 AVPR1A B4GALNT2 BHLHA9 BIN1 BMX BPNT2 BSND BTBD16 BTNL8 C7orf33 C7orf57 C9
CALM1 CALN1 CAMK2A CARD16 CASP4 CATSPERT CBFA2T3 CCDC9B CCL5 CCR7 CCZ1 CD163 CD1C CD226 CD274 CD300LF CD3G CDHR4 CDKL1 CELSR2 CFAP157 CFB CFHR3 CIMIP3 CLDN1
CLRN1 CNTNAP4 COL25A1 CORO6 COX11 CPN2 CRYGA CSTA CSTL1 CYP26B1 CYP4A11 CYP4X1 CYTH3 DENND5A DEPTOR DHRS7C DLK1 DMC1 DNASE2 EPHB3 ERAP2 ETNPPL FAM216B FAM222A FAM240C
FAM90A26 FCMR FGF17 FGL2 FNDC5 GABRR2 GAL3ST1 GARS1 GAS2L2 GATA3 GBP3 GGTA1 GLOD5 GOLGA7B GPER1 GPR149 GPR61 GPRC5C HBA1 HES5 HKDC1 HMX3 HORMAD2 IDO2 IGFL3
IL31RA IRAG2 ITGA8 ITPRIPL2 KCNS1 KCNU1 KDM2B KIF4B KLF1 KLK15 LGI2 LHFPL6 LIMD2 LMX1B LOC124906892 LPA LPAR5 LRRC31 LRRN4 MAEL MAGEB2 MINDY4B MNX1 MTHFD2L MYBL2
MYO16 MZF1 NCR3 NENF NKX6-2 NOX3 NR1D2 NR1I3 NT5C1B NUTM2A OCM OR10R2 OR2J2 OR51I2 OR52A5 OR52P1 OR8D4 OXTR P2RX3 PCDHGA12 PCDHGA9 PDSS1 PGM5 PHF11 PIK3C2G
PIWIL1 POTEA PPM1N PPP2R2B PRAP1 PRELID3B PRR16 PRRT4 PRRX1 PSG6 PTGDR PTPN20 RAB5B RAMACL RASAL3 RBMS2 RLBP1 RLN3 RNF113B RNF167 RRAD RUNX1T1 S100A14 SAP30L SCN10A
SCRT2 SELE SEMA6A SERPINB7 SGPP2 SHOX2 SIX2 SLAIN2 SLC23A1 SLC25A45 SLC39A11 SLURP2 SMIM31 SMYD1 SPAG6 SPARC SPATA31C2 SPRYD3 SPZ1 STMND1 TAL2 TCEA3 TF TIMD4 TMEM179
TMEM184A TMEM215 TMEM86A TMEM86B TPPP3 TRAPPC10 TRPC5OS UGT2B4 USP26 VAX2 VCX VWA7 WDR3 XCR1 ZAN ZNF146 ZNF480
